# Tirapazamine

Organism: Homo sapiens
Source: Enrichr library LINCS L1000 Chem Pert Consensus Sigs
Set type: genes differentially expressed after treatment with a drug or compound
Resource: https://maayanlab.cloud/sigcom-lincs/#/Download

Up-regulated or higher (246):
ABCG2, ACTG2, ADCY2, ADGRE5, ADH5, ADK, AFP, AHNAK, AHR, AHSG, AMDHD2, ANOS1, ANXA4, APOA1, APOA2, APOBEC3B, AQP1, AQP3, ARAP2, ARCN1, ARNT2, BANK1, BAZ1A, BMP2, BST2,
CA2, CADM1, CASP10, CAST, CCL13, CCL18, CCL4, CCNB1IP1, CD40, CD59, CD83, CDC123, CDC20, CEACAM1, CHEK1, CHMP5, CIRBP, CLC, CLDN10, CLIC1, CLNS1A, COCH, COL7A1, COLEC12, CP,
CPM, CPS1, CRABP1, CRIP1, CRK, CSGALNACT1, CSRP1, CTSV, CXADR, CYP4B1, CYTIP, DAAM1, DAAM2, DAD1, DAPK1, DDX3Y, DENND4A, DIXDC1, DLAT, DLK1, DMD, DOK5, DRC9, DYNC1I2, E2F2,
EGR3, EI24, EIF1AY, EIF3G, EIF3M, EIF5, ELF5, ENOPH1, ERI2, ESRP2, FBXL12, FCER1A, FERMT1, FEZ1, FGFR3, FMO5, FOLR1, FOXA1, FOXG1, FRZB, FSCN1, FZD5, GABRP, GAL, GATA2,
GDE1, GLO1, GPC3, GPX7, GRB7, GREB1, GRIA2, HEPH, HLF, HMGCS2, HNMT, HPGD, HSD17B2, HSPH1, IARS2, IFI44L, IGF2BP3, IL17RB, IMPDH2, INAVA, IRS2, IVNS1ABP, KDM5D, KIF5C, KRT1,
KRT17, KRT19, KRT5, KYNU, LAMTOR3, LAPTM4B, LGALS1, LGR5, LMO3, LMO4, MAFB, MAGEA3, MEIS1, MFHAS1, MRPS16, MS4A1, MUC16, MXI1, MYH11, MYLK, NCOA2, NDNF, NFATC3, NFKB1, NSG1,
NTRK2, OAS1, ODAM, OXA1L, OXTR, P2RY14, PAPSS1, PBX3, PCSK6, PDE4B, PDLIM4, PEG3, PELI1, PER2, PID1, PKIG, PPA2, PPOX, PPP3CA, PRDX4, PRELP, PRG2, PSMB4, PSMG1, PTN,
PUS3, RAB21, RAB25, RAB38, RBBP8, RBMS1, RBP1, RDX, REEP5, RGCC, RNASE1, ROBO1, RPS25, RPS4Y1, RRAS2, RSL1D1, SCG2, SCGB1D2, SDC4, SELENOP, SERPINA6, SERPINB5, SERPINB9, SFRP1, SIDT2,
SIK3, SLC16A1, SLC18A2, SLC1A1, SLC24A3, SLC37A4, SLC39A8, SLC6A14, SMYD2, SNAPC3, SOWAHC, SOX9, SPP1, SRC, SRPRA, SST, ST6GAL1, SYNM, TAF1D, TAF9B, TBX3, TCIM, TENT5A, TGFBR3, THYN1,
TM4SF1, TMSB15A, TNC, TNFAIP2, TRAPPC4, TRIM24, TRIM29, TUBA4A, UBE4A, UBR7, UFC1, UGT2B28, VCL, VDAC1, VEGFD, VWF, WEE1, XK, ZBTB16, ZC3HAV1, ZW10

Down-regulated or lower (247):
SEL1L3 VEGFC CXCL9 G0S2 SPATA20 POR MTCL1 HAGH CXCL2 NUP210 SUCO SLIT2 RBP4 SATB1 FES OGDH MBP EXT1 MT2A SPOCK1 CLDN4 KLHL24 PEG10 NID2 SRGN
INHBA PLPP2 TFF3 HOXB6 GGA3 LYZ REG1A TGIF1 RRAGD PRPSAP1 CUX1 HOXC10 GSPT2 METTL9 POLG2 HOXA5 KLF2 GRINA ATP1A2 MAP1A MAGED1 CRY1 ZNF586 MTMR9 RRBP1
REPIN1 TOR1AIP1 AKAP9 FGL2 LAMA4 PLCB1 TRAF5 MAP7 PDK2 FXYD5 CILP PLXNC1 STK38 CST7 AKAP8 PEMT SVIL RPS27L LCN2 EFHD2 FBN2 YPEL5 COTL1 PPP1R1A SMC1A
NBPF10 CAV2 CIDEA QSOX1 CD2 LOXL2 GNG12 NNMT NOTCH1 PNKP FBXW12 MUC1 CTBP2 MGLL CD9 RHOB SCAF4 TLK2 HOMER3 ATG3 HEBP2 FLT3 SSH1 SCNN1A KDM3A
CTSB CALB1 PLIN3 AP5M1 RHCG TUFT1 JMJD6 NVL PDP1 ECM1 MAPKAPK2 HOXB7 STK39 CNPY3 DHX40 ST6GALNAC2 CANT1 THBS2 FNBP1L MYB DSE ANGPTL4 TSPAN1 RTN1 ZBTB18
ASNS JARID2 POMZP3 SRPK2 NOTCH2NLA COG5 PLOD2 USP36 GLCE ADIPOQ POLR2I CHMP6 CA12 CARD10 MSRB1 F2RL1 RAB11FIP2 S100A8 SLC4A2 CEMIP BDNF SULF1 PRKAR2B DUOX2 UGCG
PKM GDI1 ECT2 NIT2 MLXIP ENO2 PRKAG2 CXCL1 NTS CDH18 EML3 FSTL1 ANO10 ADD3 ABCC5 ZNF580 PXDN PSAP BLNK LOX PFKL CIAO3 NOX4 ABHD6 SNRK
NDRG1 PILRB SLC16A7 PSMB9 ME1 TBCB COQ8A ALDH2 CTSD ACSF2 ARID1A NSDHL FAM193B KIF14 IKZF1 PTPRE TMEM176A NDUFS4 DPEP1 CYP17A1 NOTCH2 PSMB8 MET IL2RG ALDH8A1
DLD ACO1 PTHLH TRRAP ELOVL2 FAAH SMURF2 REG1B SUV39H1 LGALS3BP ATP6V0E2 TNFSF4 PTGER3 PKIA GPRC5A ZEB1 RABEP2 TFF1 NFE2L1 APMAP LAMB1 FADS3 PDGFRL NGFR TIGAR
OGA STAB1 FASN FIS1 EMX2 FAP TNFRSF25 G6PD PCP4 KCNJ16 FYB1 IPO13 GCC2 FLOT1 DAB2 USP48 TRAPPC3 DGKZ TRIM16 GALNT7 MCM3AP TTC39A
